# ZNF728

Organism: Homo sapiens
Source: CM4AI KOLF21J CRISPRi Gene Perturbation Atlas, Harmonizome

Up-regulated genes (226):
AAK1, ABCA4, ABCB11, ACER1, ACSL4, ACTC1, ACVRL1, ADGRG7, ALDH7A1, ALKAL1, ALOXE3, APOD, APOL6, AQP8, ASB17, ATP4B, AVP, BATF, BEND6, BHLHA9, BTNL3, C11orf87, C17orf113, C1orf74, C1QL2,
C3AR1, C4orf50, CA6, CABP7, CACNG3, CALML6, CCDC116, CCDC40, CD5L, CEMP1, CFAP65, CHRM4, CHST5, CHTF8, CIMIP3, CLASP2, CLDN5, CLEC1A, CLEC2B, CLEC5A, CNOT1, COPZ2, CRYBB3, CTXND2, CXorf65,
CYB5B, CYP1A1, CYP21A2, CYP4F12, DEFA5, DEK, DKK2, DMBX1, DSPP, EDN3, EIF2S3B, EP400, ERV3-1, ERVV-1, ESPL1, ETV2, FCER1G, FERMT1, FERRY3, FKBP9, FMR1NB, FOLR2, FOXD1, FOXD4L5, FOXE3,
FOXN4, GATA6, GBP4, GCGR, GLOD5, GLYATL1B, GNAT3, GOLGA6C, GP1BB, GPR52, GPR62, GUCY1A1, HAT1, HBG1, HEATR9, HECW2, HHEX, HMMR, HNRNPDL, HRH4, HSPB9, HTR4, HTR6, IGSF6, IL1B,
IL33, INHBA, INSRR, ISLR2, ITIH4, KCNC2, KCNJ1, KCNK4, KLF2, KLHL35, KLHL6, KRTAP5-7, LILRA6, LOC124902694, LRCOL1, LYLDT1, MAB21L1, MAGEC3, MAPKAPK5, MBLAC1, MCM6, MCMDC2, MEIS2, METTL3, MMRN1,
MOBP, MOGAT3, MYADML2, MYH13, MYOCOS, MYOM3, MZB1, NDUFA8, NECAP1, NEUROG3, NFILZ, NOBOX, NOG, NPC1L1, NPFF, NSG2, NUDT22, NYX, ODAM, OLFM4, OPRL1, OR2A25, OR2B11, OR4D9, OR8D4,
OSBP, OTOF, PARD6G, PCDHA2, PF4V1, PLET1, PLG, PNLDC1, PPP6R3, PRMT8, PROP1, PTGS1, PYROXD1, RABL2A, RAMACL, RASAL3, RBM44, RBM6, RGS4, RNASE6, RNASE7, RNASE9, RNF113B, RP1, RPA4,
RPL21, RRAS, RRP9, RTN4RL1, S100P, SAMD7, SERPINA11, SIM2, SIRPG, SLC23A3, SLC30A2, SLC6A3, SLC9A4, SMIM3, SPATA25, SPHKAP, SPRR2E, SRI, SRMS, SRP68, ST18, SULT1A3, SYTL5, TACR2, TAFA3,
TEX36, TFAP2A, TGM7, TH, TMEM234, TMEM238L, TMEM52B, TNFRSF9, TPRN, TRAF3IP3, TRIM10, TRIM56, TRPM8, TSHZ1, UBIAD1, UCP1, UGT1A8, VMO1, VWA5B2, WNK4, WNT8B, YPEL4, ZNF101, ZNF257, ZNF541,
ZNF572
